Gene list: LJP009 HEPG2 24H-regorafenib-10
Species: Homo sapiens
Database: Enrichr library LINCS L1000 Chem Pert
Set type: genes differentially expressed after treatment with a drug or compound
Resource: https://clue.io/

Up-regulated or higher (112):
AARS1, ABCB6, ACKR3, ADAMDEC1, ADGRG1, ADH1B, ADH1C, AKAP8L, AKR1B1, AKR1B10, AKR1C1, AKR1C2, AKR1C3, ALDH2, ALDH3A1, ALDH3B1, AOC1, APBB2, APOD, ARL8B, ASNS, ATF3, CCNB1IP1, CCPG1, CDKN1C,
CEBPG, CELF2, CES1, CLDN8, CLGN, CTSS, DACH1, DDIT4, DDX3Y, DIAPH2, DNAJB2, EIF4EBP1, EPB41L4B, EPHB2, EPHX1, FAM50A, FEZ2, FGFR3, FGG, FTH1, GADD45B, GFOD1, GPM6A, GPRC5B, GPX2,
GRB14, GSTA4, HLA-DQA1, HMGCS2, HSD11B2, IDUA, ITM2A, KLF4, KRT81, KYNU, LMO2, LRRC8D, MGLL, MSRB2, MYO10, NCOA1, NEBL, NFIL3, NOVA1, NUPR1, OLFML2A, OPTN, PCK2, PDGFA, PER2,
PHGDH, PHKA1, PHYH, PLAGL1, PLCB4, PLPP3, PPM1H, PRKCH, PSAT1, PTP4A1, RBKS, RDX, RFK, RHOBTB3, RNF114, RRAGD, SATB2, SERPINA3, SLC39A8, SLC3A2, SLC7A11, SNHG32, SPAG1, SQSTM1, SRPX,
SRRM2, TCEA1, TLK1, TP53, TPD52L1, TSC22D1, UCHL1, USP25, VWF, YARS1, ZBTB38, ZNF451

Down-regulated or lower (107):
TK1, DHCR24, TUBB4B, HMGCR, GJA1, VCAN, PDIA4, CADM1, PXDN, RAB13, STMN1, TUBB3, METTL3, CXCL1, SLC5A3, NBL1, FDPS, HMGCS1, SHC1, KRT18, CANT1, CALR, TAGLN2, IDI1, SCD,
TUBA1A, TUBB2A, THBS1, HSBP1, DPYSL3, GLRX, RHOB, ENO1, ANXA2, TRIP13, SPARC, DNAJA1, KRT19, TBX3, TNFRSF11B, H2AX, SCGB1D2, SRSF2, KIF20A, MSMO1, HSPA1A, TLR4, DKK1, DLK1, GATA3,
MAT2A, TIMP3, RPA3, UBE2N, TACSTD2, LY6E, SDF2L1, PGK1, TNC, GRWD1, LDLR, TMSB15A, MMP2, JMJD6, HSPA8, LTB, RRM2, CAPZB, THBS2, HMOX2, CYP3A5, CXCL8, IGHM, DHRS2, HSPB8,
FDFT1, SCGB2A2, FN1, LOC100505650, CALD1, SLC2A3, TFRC, CCL20, TUBB, DUSP6, DPYSL2, SFN, XIST, ARG2, SORL1, TFDP1, ALOX5, PCLAF, CEMIP2, IER3, CRYZ, CSRP2, PRDX2, SDC2, FEN1,
NID1, VCAM1, TMEM97, CEMIP, IL1R1, KCTD12, ACAT2
